Gene set: Prestwick-1082-7267
Species: Homo sapiens
Database: Harmonizome dataset CMAP Signatures of Differentially Expressed Genes for Small Molecules
Set type: small molecule perturbation
Association: gene-small molecule associations by differential expression of gene following small molecule perturbation
Measurement: gene expression by microarray

Increased expression (99):
PER1, UNC45A, TNIK, FAM131B, TJAP1, CTSO, ATF6B, STAG3L4, CSRNP3, DOCK5, PPP4R3B, RGS17, C1orf116, PARM1, NFATC3, MTUS1, ZNF778, CACNG1, HMOX1, ZNF224, GABARAPL1, NRXN3, GNL1, HEATR6, MAPK3,
SMARCD3, NNMT, TCP10L3, ARID1A, TMCC1, FEM1B, TRPV1, MXD4, SMG6, GOLGA2, LY6G6C, RHOQ, TCL6, CREB5, SERTAD3, EFNB2, NAV2, RAP1GAP2, BAIAP2, ROR1, TRMO, UBOX5, PDE4D, PHEX, THBS1,
CYP1A2, GOLGA8A, JADE2, ZC3H12A, ELL, FOXN3, COX4I1, DUSP1, MYH15, ZNF219, ZNF500, BTN3A1, ABCF2, ERCC1, SLC22A14, TUT1, MED25, SETD6, OPA3, CCN3, HPS4, RNF146, STS, STX7, ENPP4,
PAK6, TSPAN1, MID2, SLC38A7, FKBP8, CEP112, ABCC2, IRS2, PNPLA4, HES2, MAOA, SLC7A8, H2BC15, FUT6, TXNRD3, PAX9, VCAN, HOXB7, SEC14L2, NEBL, BCR, CDC25C, PLCH1, ZFYVE9

Decreased expression (100):
KIZ STX17 SULT1A2 MFSD12 USP27X PPP1R13L CAPN15 ZNF551 RAD54L2 ERI3 H1-4 FGGY NECAB3 RNF126P1 SLC14A1 CEP72 PIGZ EGLN1 ZNF177 TRAPPC14 SMARCB1 ANKFY1 EEF2KMT COPS7B METTL25B
SCML2 ZFYVE16 OTUB2 TULP4 MXRA8 SPSB1 EPHA4 CYP27B1 INSIG2 CEMIP2 ZMAT5 COLGALT2 VASH2 SEC22A HDHD3 STBD1 NTSR1 SLC8B1 TNS2 GATB ZNF33B CAPN5 ASH1L CLPB LPAR3
HDAC9 PPL PACS1 CUL9 MITF DDIT4 ZNF107 OLFML2A PRKX ZNF385D IFIT2 NBEAL2 NPR3 STX5 MACO1 ECM1 MTNAP1 SYTL2 BTBD7 CRYBB2P1 NDRG1 DHRS3 ZNF816 H3C2 CLDN15
ST6GALNAC2 ZNF813 TMEM121 NDE1 H2AC13 ABHD8 TESPA1 CCRL2 XAB2 PLEKHO2 EFNA4 GUF1 KBTBD4 PIGL TUBA3C NAG18 C5 AATF MEIS1 TOMM40 JAM3 CLDN14 PARD6A CHST11 CEP97
